Organism: Rattus norvegicus
Source: Enrichr library Drug Perturbations from GEO
Set type: genes differentially expressed after treatment with a drug or compound
Resource: http://www.ncbi.nlm.nih.gov/geo/

Up-regulated or higher (302):
A2ml1, Aass, Acta1, Actn4, Adam22, Adcy3, GPR115, Adrb2, Ahnak, Aif1l, Akr1b15, Akr7a3, Alpl, Ambn, Amd1, Amelx, Areg, Atg2a, Atp6v0a4, Bcar3, Bcas1, Bhlha15, C7, Cacna2d1, Calb1,
Calcb, Calml5, Camp, Cartpt, Ccn2, Ccn4, Ccna2, Ccnb2, Cdca7, Cdkn1a, Cdkn3, Chac1, Chek1, Ckap2, Clca2, Clca4l, Cldn1, Cldn2, Cldn4, Clp1, Clstn2, Cnfn, Cntn4, Col14a1, Col4a2,
Col6a3, Coq10b, Crabp2, Crct1, Csap1, Csf3, Csn3, Ctnna2, Cyp1a2, Cyp26a1, Cyp2g1, Cyp3a9, Cysrt1, Cytl1, Dcdc2a, Ddn, Defa5, Dmbt1, Dmkn, Dnase1, Dsc2, Dscam, Dsg1, Dsg2, Dsp,
Duox2, Dusp10, Dusp5, Ecm1, Elf5, Emp1, Enpp2, Ereg, Errfi1, Evpl, F2rl1, Fabp5, Fam110a, Fam110c, Fat1, Fat4, Fbxo30, Fcgbp, Flna, Fosl1, Foxq1, Gclm, Ggt1, Glrx, Gnl3,
Gprc5a, Grhl3, Gsg1, Gstm5, Gstm5l, Hbegf, Hmox1, Hr, Hspb1, Ier3, Igfbp3, Il1a, Irs2, Itga1, Jup, Kcne1, Kcnn4, Klf4, Krt1, Krt10, Krt12, Krt14, Krt17, Krt19, Krt23,
Krt24, Krt4, Krt7, Krt78, Krtap13-2, Krtdap, Lama3, Lamc1, Abcc9, LOC100361467, LOC100912222, LOC259245, Mup4l1, LOC363306, C13h1orf116, Depp1, Rhou, Krt6c, Tcim, Tmem265, LOC687839, LOC689723, Lpal2, Prp2l2, Loricrin,
Lratd1, Lrrc32, Ly6g6c, Lypd3, Mab21l3, Maff, Mal, Mall, Map3k8, Mbp, Mcpt8, Mcpt8l2, Coxfa4l3, Mki67, Mobp, Ms4a8, Mslnl, Mthfd1l, Muc4, Mup5, Myl11, Nccrp1, Ngfr, Noct, Notch1,
Nqo1, Nr4a2, Oasl, Obp2b, Obp3, Olr1271, Or8g23, Or10g1b, Osgin1, Papss2, Pbsn, Pcsk2, Pdzrn3, Per1, Phlda1, Phldb2, Pim3, Pinlyp, Pip, Pitx2, Pkp1, Pla2r1, Plaur, Plec, Plod2,
Pls3, Plscr2, Polr3g, Pom121, Ppl, Pprc1, Prg2, Prr13, Prss22, Prss27, Prss30, Np4, Psca, Ptgs2, Pthlh, Pttg1, Pvr, Pycr1, Rapgef4, Rasl11b, Ratnp-3b, Rd3l, Reg3g, Glal, Col6a5,
C20h6orf15, C18h5orf46, Mab21l4, Smim38, Rnf223, Rnf39, Robo2, S100g, Sack1d, Sack1h, Sbsn, Scara3, Scel, Scn9a, Sdcbp2, Serpinb10, Serpinb2, Serpinb3a, Sfn, Sgk1, Sh3rf1, Slc13a5, Slc15a1, Slc1a4, Slc20a1,
Slc24a2, Slc24a4, Slc25a15, Slc30a4, Slc34a2, Slc37a2, Slc38a2, Slc39a4, Slc6a15, Slc7a11, Slc9a3, Slc9b2, Slco1c1, Slpi, Slurp1, Sowahc, Sparcl1, Spink5, Spns2, Sprr1a, Sprr3, Srxn1, Stx11, Sult1d1, Sult2b1,
Sval2, Tacstd2, Tafa4, Tent5b, Tfrc, Tgm1, Timeless, Tmem178b, Tmem43, Tmem45a, Tmprss11d, Tnfrsf12a, Tnn, Tnnc2, Trim16, Trim29, Trio, Tsc22d3, Ttc22, Ttc36, Tuba4a, Txnrd1, Unc13c, Uncx, Upk3bl1,
Zfand2a, Zfp772

Down-regulated or lower (298):
A2m, Abcc5, Ace2, Acsm3, Adam9, Adamts15, Adgre1, Adig, Afg1l, Aldh3b1, Alkbh2, Ano4, Aqp1, Arhgap18, Arhgap9, Arl11, Ascl2, Ascl3, Asgr2, Atg10, Atp13a5, Batf, Bcl2a1, Bik, Bmal1,
C1qa, C1qb, C1qc, Cabs1, Capn13, Ca8, Ccdc17, Ccdc28a, Ccdc8, Ccl2, Ccl5, Ccn3, Ccno, Ccr1, Ccr5, Cd247, Cd38, Cd4, Cd46, Cd53, Cd69, Cd83, Ces1f, Cfap100, Cfap263,
Cfd, Chia, Chka, Chodl, Chrna10, Cimap1a, Cldn22, Clec10a, Clec4a, Clec4a3, Clec9a, Clybl, Cnpy1, Coa4, Col10a1, Coq8a, Coro1a, Cox8b, Cpne2, Cpped1, Ctsz, Cxcl13, Cxcr4, Cxxc4, Cyb561d2,
Dhrs3, Dhrs9, Dmrt2, Dpys, Dusp19, Echdc3, Efcab7, Efhc2, Elovl5, Emg1, Eri2, Eya2, Fabp7, Fam216b, Fam227a, Fbxo36, Fcer1g, Fcgr1a, Fcgr2b, Fcnb, Fcrl2, Fdxr, Fezf2, Fhit, Fmo1,
Foxa1, Foxi1, Foxj1, Frg1, Frmd5, Galnt4, Glipr1, Gna14, Gnat3, Gpr37, Gsta5, Gtpbp3, Gzmc, Hcst, Hdc, Hexim2, Hey2, Hs3st6, Hyls1, Ice2, Icos, Ifi35, Ifi44l, Ift70a1, Igg-2a,
Ighg1, Igsf11, Igsf6, Il15, Il1b, Iqcc, Isoc2b, Kcnj1, Kcnj15, Kcnj16, Kcnk12, Kctd16, Klrb1a, Klrd1, Kng2, Laptm5, Lca5, Lgi1, Fbxl13, LOC100359980, Mrps6, H2-q7-ps1, LOC100363606, LOC103691735, LOC100912205,
Serpina3l, Dnaaf8, Klra17, Pgcka1, LOC500013, C16h10orf53, Tcrg, Lrmda, LOC683463, Traf5, LOC686380, LOC687248, LOC687856, LOC691289, Pierce2, Lpxn, Ltb, Ly6al, Ly86, Meis1, Ifgga2l1, Vsir, C1h6orf118, Mid1, Mmd2,
Morn5, Mpeg1, Mppe1, Mrps28, Ms4a7, Myzap, Nap1l3, Napsa, Nat14, Ncam2, Nek1, Neurl3, Nif3l1, Nipsnap2, Nkain3, Nmnat3, Nrros, Ntf3, Nudt13, Nudt6, Odad4, Or7a38c, Ooep, Otulinl, Parpbp,
Pcp4, Pdgfc, Pdzk1, Pecr, Pgr, Pik3c2g, Pip5k1b, Pkib, Plcg2, Plch1, Pou2af3, Ppp2r2b, Psmb9, Ptgs1, Ptprc, Ptprcap, Ptpro, Qtman, Rasd1, Rassf10, Rassf4, Rbm11, Rbp1, Cfap161, RGD1311300,
Pdzph1, RGD1564318, Spata46, RGD1565482, RGD1565629, Heatr4, Znf846, Rgmb, Rgs1, Rhbdd1, Rhoh, Ribc2, Rprm, RT1-Bb, RT1-Db1, RT1-DMb, S100a1, Sectm1b, Sell, Serpina3n, Serpinb6b, Serpinb9, Siglecf, Sirt3, Sit1,
Sla, Slc13a2, Slc15a3, Slc16a7, Slc22a4, Slc5a11, Slc6a6, Slc7a7, Sncg, Sox2, Spice1, Spidr, St3gal4, St7, Stap1, Susd3, Swi5, Syne4, T2, Tada2a, Tatdn3, Tbc1d10c, Tbc1d31, Tekt4, Tifa,
Tifab, Tlr4, Tmem139, Tmem212, Tnfrsf14, Top1mt, Tor4a, Tcrb, Ttc39a, Tyrobp, Usp18, Uts2r, Vav3, Vbp1, Vom2r32, Vom2r40, Vtcn1, Vwa3b, Wdr5b, Wdr89, Xcl1, Zc2hc1a, Zp2

Gene set: formaldehyde 712 rat GSE7002 sample 3550
Study: GSE7002
